CPC020 PC3 6H-BRD-A64479082-10.0
Homo sapiens, Enrichr library LINCS L1000 Chem Pert

Set type: genes differentially expressed after treatment with a drug or compound
Resource: https://clue.io/

Up-regulated or higher (12):
ACO2, ALDH3A2, ALDOB, AOAH, BCL10, BICD2, CEP97, CLCNKB, LHX1, PTK2B, PTMA, SPICE1

Down-regulated or lower (8):
- SLC38A6 (solute carrier family 38 member 6)
- TMEM230 (transmembrane protein 230)
- IGFBP1 (insulin like growth factor binding protein 1)
- FUT1 (fucosyltransferase 1 (H blood group))
- ZNF787 (zinc finger protein 787)
- GRN (granulin precursor)
- COPS8 (COP9 signalosome subunit 8)
- AHNAK (AHNAK nucleoprotein)
